# DTP3_NCI-H2122

Organism: Homo sapiens
Source: Harmonizome dataset Tahoe Therapeutics Tahoe 100M Perturbation Atlas
Set type: drug perturbation
Association: gene-drug perturbation associations by differential expression of gene following drug perturbation
Measurement: gene expression by RNA-seq

DTP3 perturbation in NCI-H2122 cell line (Tahoe Therapeutics)

Increased expression (100):
- HSP90B1 (heat shock protein 90 beta family member 1)
- MAP4K4 (mitogen-activated protein kinase kinase kinase kinase 4)
- ZC3HAV1 (zinc finger CCCH-type containing, antiviral 1)
- ERRFI1 (ERBB receptor feedback inhibitor 1)
- IFIH1 (interferon induced with helicase C domain 1)
- ELL2 (elongation factor for RNA polymerase II 2)
- KRT17 (keratin 17)
- RAPGEF2 (Rap guanine nucleotide exchange factor 2)
- PPP1R15A (protein phosphatase 1 regulatory subunit 15A)
- SRPK2 (SRSF protein kinase 2)
- NDRG1 (N-myc downstream regulated 1)
- GRB10 (growth factor receptor bound protein 10)
- ITGA5 (integrin subunit alpha 5)
- ARIH1 (ariadne RBR E3 ubiquitin protein ligase 1)
- FAM13A (family with sequence similarity 13 member A)
- P4HA1 (prolyl 4-hydroxylase subunit alpha 1)
- DSCAM (DS cell adhesion molecule)
- SFTPA2 (surfactant protein A2)
- KMT2E (lysine methyltransferase 2E (inactive))
- CXCL8 (C-X-C motif chemokine ligand 8)
- COPA (coat protein complex I subunit alpha)
- B4GALT5 (beta-1,4-galactosyltransferase 5)
- HOOK2 (hook microtubule tethering protein 2)
- PLOD2 (procollagen-lysine,2-oxoglutarate 5-dioxygenase 2)
- HSP90AA1 (heat shock protein 90 alpha family class A member 1)
- IFIT2 (interferon induced protein with tetratricopeptide repeats 2)
- TSC22D2 (TSC22 domain family member 2)
- GBE1 (1,4-alpha-glucan branching enzyme 1)
- NPTN (neuroplastin)
- RAB8B (RAB8B, member RAS oncogene family)
- MYOF (myoferlin)
- GPBP1 (GC-rich promoter binding protein 1)
- PTGES2 (prostaglandin E synthase 2)
- CLIP1 (CAP-Gly domain containing linker protein 1)
- RIGI (RNA sensor RIG-I)
- LYN (LYN proto-oncogene, Src family tyrosine kinase)
- FMNL2 (formin like 2)
- TOP1 (DNA topoisomerase I)
- IFIT3 (interferon induced protein with tetratricopeptide repeats 3)
- NAMPT (nicotinamide phosphoribosyltransferase)
- MYO5B (myosin VB)
- OASL (2'-5'-oligoadenylate synthetase like)
- MT2A (metallothionein 2A)
- SMAD3 (SMAD family member 3)
- ZNF451 (zinc finger protein 451)
- SEMA3A (semaphorin 3A)
- ADAMTS12 (ADAM metallopeptidase with thrombospondin type 1 motif 12)
- UACA (uveal autoantigen with coiled-coil domains and ankyrin repeats)
- SPAG9 (sperm associated antigen 9)
- ASAP1 (ArfGAP with SH3 domain, ankyrin repeat and PH domain 1)
- ERC2 (ELKS/RAB6-interacting/CAST family member 2)
- PDIA3 (protein disulfide isomerase family A member 3)
- MAP3K2 (mitogen-activated protein kinase kinase kinase 2)
- TPD52 (tumor protein D52)
- RBM39 (RNA binding motif protein 39)
- SETD5 (SET domain containing 5)
- ADAMTS6 (ADAM metallopeptidase with thrombospondin type 1 motif 6)
- MXD1 (MAX dimerization protein 1)
- ABL2 (ABL proto-oncogene 2, non-receptor tyrosine kinase)
- JAK2 (Janus kinase 2)
- NAV2 (neuron navigator 2)
- UBR4 (ubiquitin protein ligase E3 component n-recognin 4)
- HSP90AB1 (heat shock protein 90 alpha family class B member 1)
- JARID2 (jumonji and AT-rich interaction domain containing 2)
- FLNB (filamin B)
- HILPDA (hypoxia inducible lipid droplet associated)
- FNDC3A (fibronectin type III domain containing 3A)
- SLC2A1 (solute carrier family 2 member 1)
- PCBP2 (poly(rC) binding protein 2)
- HSPA5 (heat shock protein family A (Hsp70) member 5)
- MAP2K1 (mitogen-activated protein kinase kinase 1)
- FAF1 (Fas associated factor 1)
- WASL (WASP like actin nucleation promoting factor)
- WDR43 (WD repeat domain 43)
- HNRNPC (heterogeneous nuclear ribonucleoprotein C)
- SLC45A4 (solute carrier family 45 member 4)
- SMURF1 (SMAD specific E3 ubiquitin protein ligase 1)
- PCM1 (pericentriolar material 1)
- SON (SON DNA and RNA binding protein)
- BRAF (B-Raf proto-oncogene, serine/threonine kinase)
- ENAH (ENAH actin regulator)
- FEM1C (fem-1 homolog C)
- RAB10 (RAB10, member RAS oncogene family)
- EEF1A1 (eukaryotic translation elongation factor 1 alpha 1)
- KMT2C (lysine methyltransferase 2C)
- HSPA8 (heat shock protein family A (Hsp70) member 8)
- RB1CC1 (RB1 inducible coiled-coil 1)
- RNF24 (ring finger protein 24)
- MYO10 (myosin X)
- MACF1 (microtubule actin crosslinking factor 1)
- HMGA2 (high mobility group AT-hook 2)
- MMAB (metabolism of cobalamin associated B)
- FRY (FRY microtubule binding protein)
- HIVEP2 (HIVEP zinc finger 2)
- HNRNPM (heterogeneous nuclear ribonucleoprotein M)
- ADAM17 (ADAM metallopeptidase domain 17)
- BTAF1 (B-TFIID TATA-box binding protein associated factor 1)
- NEDD4L (NEDD4 like E3 ubiquitin protein ligase)
- RAB3GAP1 (RAB3 GTPase activating protein catalytic subunit 1)
- MBNL1 (muscleblind like splicing regulator 1)

Decreased expression (100):
LMO7 ITGA2 ATOSA LAMC2 LAMB3 CEMIP BACE2 GAPDH CEACAM6 OSMR AGAP1 SEMA3C ANTXR2 MACC1 MUC16 KATNBL1 ABHD17C TM4SF1 LPP RBM47 CAPN2 S100A10 CEACAM5 EFNA5 MGAT5
YWHAZ PATJ CYP3A5 KYNU TMSB10 MYO5C LRRFIP1 PHLDA1 RAB11FIP1 LIMCH1 PARD3 ZNF217 BASP1 ELF3 IGFBP3 BAZ2B VCAN TXNIP TXNRD1 MYO1E FN1 TMCC3 TNRC18 PITPNC1 ERBIN
ANXA2 ACTG1 GNPDA1 FTH1 PLCB1 AHNAK SAMD4A TPM4 GULP1 JMJD1C ARHGAP21 PSD3 AK1 GNAS ARHGAP5 WSB1 PHLDB2 SERPINB1 THRB TRIP12 PTPN12 SVIL SLMAP CUX1 TJP2
CSGALNACT1 ZNF185 ITGB1 ZFAND6 SMYD3 BCL2L1 SLC7A2 NIPBL NUFIP2 PTPRK PRSS23 PTPRM GTF2IRD1 GPRC5A RPS21 SPNS2 SLC25A37 CPEB4 NALF1 DENND2C TCF7L2 ATP2C2 RAB31 TUSC3 PBRM1
